Igf2Bp1 Druggable E2F-Driven Panc-1 GSE146805 1
Homo sapiens, Enrichr library RNAseq Automatic GEO Signatures Human

Study: GSE146805
Set type: genes differentially expressed between conditions of a GEO RNA-seq study

Up-regulated or higher (250):
RPS3A, NUDT16L1, DEPP1, RPL24, BORCS6, CCND3, DLL3, GDF15, ARSI, NIPSNAP1, SPHK1, BCAR1, PPP6R1, MIPEP, USP11, CDC34, RPL17, RPL23AP42, OAZ2, ACAT2, ITPR1, PPP1R16A, ANXA1, MTCH1, LSS,
OPN3, MCRIP1, ULK1, TUBA1A, SQLE, FCGR2A, ERRFI1, CAV2, JUN, ALDOA, ATP5MG, IDI1, ANGPTL4, LGALS3, SNAP47, SZRD1, SLIT3, CCT7, MEST, PLPPR2, DNAI4, SLC66A2, ZNHIT1, RAB30, VSIR,
ABTB2, NEK11, SLC29A4, SREBF2, CRY2, TPM2, STAC, PTPRH, APLP1, PTDSS2, PSAP, FDFT1, COPS9, ZNF516, TMEM64, SDK1, RPL31, ABHD15, ERGIC3, EEF1G, SLC45A1, DNASE1L1, RPL29, RPS15A, RHPN2,
TUBB2A, TAF7, CRIP2, HMGCS1, CYP51A1, LYPLA2, VPS26B, TRAK1, ADISSP, TUBB2B, RPS17, RNF10, CDYL, PTK2, RPL35, RHBDD2, CD320, AHR, ARHGAP12, CHMP1A, SUPT5H, SELENOW, CLU, RHOC, SYS1,
CLIP2, OST4, NPHP4, ROMO1, IL6R, LAMTOR4, CETN2, ATP5MF, TMEM205, SLC52A2, KCTD2, RPL39, GSTT2B, TMEM250, RBM24, RPL18, PRDX5, MORN2, RPS5, HSF1, ACLY, TARBP2, SOX4, EPN1, CKB,
PADI2, SIN3B, BCAP31, SPINT1, RPS24, NSDHL, VPS18, ANKRD33B, RAB6B, PTRHD1, SLC16A2, MINK1, SSH1, ADA, ADRB1, FAM43A, MYL6B, PPP1R14A, MAP3K10, RAB1B, PRMT1, DYNLT1, BOLA2B, ATP6V0B, TRIB1,
FAM53C, RACK1, PEDS1, CITED2, THEM6, CACNA1G, PCBP4, ELOB, TSPYL5, CAT, TAGLN2, RPL23, MAPK3, MARVELD1, PLLP, EIF6, FSCN1, KCNK15, RPL32, TCTA, BTBD2, RPL27, RANGAP1, RPS10, HMGA1,
RTL6, PPL, TSPAN15, RPS7, RPS18, ABCD1, NRSN1, NIBAN2, GRK5, RPL9P8, RPS3, ZBTB46, MMP17, ZNF76, PTGER4, RPS14, NSFL1C, SSR4, NCOA4, DPCD, TNFRSF1B, UQCC2, JUP, NDUFA13, SNX21,
TMEM97, COTL1, ZBED5, SLC25A6, RPL26, C1orf52, MVK, HAP1, DHCR24, CCDC167, AGPAT2, HMGCR, RPL18A, RPL38, TKT, MKNK2, EEIG1, PAQR7, IER5L, MLF1, TOLLIP, LIPA, ATF3, DBN1, DHCR7,
BAD, ATP5MK, MSMO1, BCL10, RPL5, TP53I3, CYS1, EBP, ERG28, SEMA4B, FAM222A, LMNA, NAXE, FKBP1A, COX7B, MVD, PIM1, FBXO10, CXCL1, RHOB, RIPK4, RPL34, JPT1, NGEF, RTL8C

Down-regulated or lower (250):
ABCB8, ACADVL, ADAM10, ADGRG6, AGFG2, AHNAK, ALPG, ALPP, AMMECR1, ANAPC16, ANKRD28, ANP32E, ANPEP, ANTXR1, AP000769.1, ARFGEF2, ARHGAP11A, ARHGAP4, ARPP19, ART5, ASPM, ATAD2, ATP1B1, ATP6V1A, ATP6V1D,
AURKA, BAZ1B, BMPR2, BNIP2, BRCA2, BRI3BP, BZW1, BZW2, C5orf15, C5orf24, CANT1, CBL, CBX6, CCDC6, CCDC88C, CCNA2, CD109, CD2AP, CDC42SE2, CDCA4, CDCA7, CDH1, CDK16, CDK6, CDV3,
CENPF, CEP97, CHD1, CIP2A, CIT, CKAP5, CLIC4, CLSPN, COL5A2, CPSF2, CRIM1, CSF1, CSNK1A1, CTDSP2, DCP2, DCTN5, DDX21, DIAPH3, DNAJC9, DNMT1, DTYMK, ECT2, EHBP1L1, EIF5, ELK4,
ESPL1, FAM20B, FAM91A1, FANCD2, FANCI, FASTKD5, FBXO45, FEZ2, FKTN, FLNA, FOXN2, FRMD3, GALNT10, GINS1, GLS, GPD2, H1-3, HDLBP, HELLS, HIP1, HIPK1, HMMR, HNRNPA1, HNRNPA2B1, HNRNPH3,
HSP90B1, HSPD1, HSPG2, IFRD1, IGF2BP1, IPO5, IRAK1, ITGA3, ITPR3, ITPRIPL2, JCAD, KIF11, KIF15, KIF2C, KIF4A, KNTC1, KRT80, LAMTOR5, LGALS8, LIMA1, LLGL1, LPIN2, LRRC58, LRRFIP1, MARCHF8,
MCM2, MCM3, MCMBP, MDM2, MELK, MET, MIA2, MIB1, MIOS, MMS22L, MOB1A, MOGS, MTDH, MTR, MYH9, MYLK, MYO5C, NAA15, NCAPG, NCAPG2, NEMP1, NES, NFAT5, NGRN, NID1,
NPM1, NRAS, NSD1, NTN4, NUDT19, NUMA1, NUP155, NUP43, NXPE3, OCRL, OSBPL8, OSMR, P4HB, PABIR2, PCDHGC3, PCGF5, PDXK, PEX13, PHACTR2, PIEZO1, PKN2, PNPT1, PODXL, PPP2R5A, PPP4R3B,
PRC1, PRKAR2A, PSMD14, PTGS1, RAB3IP, RABEP1, RAP2A, RBL1, RBPJ, RC3H2, RFWD3, RIPOR3, RNF213, RP1-34B20.21, RPS6KA3, RTF1, RUBCN, SEMA3C, SEPHS2, SETD5, SHCBP1, SLC37A4, SLC39A14, SLCO4A1, SLFN13,
SMARCD2, SMC2, SMC4, SMCHD1, SPAG5, SPAG9, SPC24, SPCS3, SPP1, SPRING1, SREBF1, SRPK1, STAT5B, STK26, SUZ12, SWAP70, SYNCRIP, TAF15, TAPBP, TASOR, TBL1XR1, TFPI, TIMELESS, TMEM135, TMEM245,
TMEM33, TMPO, TMTC3, TNS3, TOP2A, TOPBP1, TPD52, TPX2, TRPA1, TRUB1, TYMS, UBASH3B, UBE3C, UGDH, UGGT1, UHMK1, UHRF1, VPS37B, WNK1, XPOT, YAP1, YWHAZ, ZDHHC20, ZNF664, ZWINT
